Organism: Homo sapiens
Source: Harmonizome dataset Carcinogenome Chemical Perturbation Carcinogenicity Signatures
Set type: small molecule perturbation
Association: gene-small molecule perturbation associations by differential expression of gene following small molecule perturbation
Measurement: gene expression by L1000 assay

Increased expression (233):
HMOX1, MLLT11, TXNRD1, GLRX, SQSTM1, OXSR1, LRP10, ABHD4, MVP, PSMD2, RBKS, DENND2D, AGR2, NUCB2, CTSL, CLTC, CNRIP1, SLC35A3, DUSP14, SERPINE1, TNIP1, ALAS1, PGRMC1, POLD4, ABCB6,
STX4, SQOR, WASF3, RAP1GAP, CDPF1, NR3C1, HBA1, HSPB8, VAT1, HBB, SCRN1, TMEM50A, TXNL4B, NUDT9, IRS1, MCUR1, FHL2, MINDY1, DNAJB2, ABLIM3, NIT1, UBQLN2, EDEM1, ID2, DUSP4,
WFS1, ZMPSTE24, CDIPT, FOXO4, PTPN1, CYP4F11, F3, GCNT3, IGF2BP2, IST1, MISP, PLK3, HPSE, TIMP2, MYLK, UGDH, CAB39, GPC1, ACAA1, VLDLR, AKR1C1, CTSA, NCOA3, ARL8B, DYNLT3,
UCHL1, CEMIP2, CHAC1, HERC6, ARHGEF2, CD55, AOX1, GCLM, TSPAN1, ISG20, CXXC1, ABCC2, OSGIN1, ABCF3, TFE3, SPSB1, TM4SF1, DHRS7, C1S, BAG3, CCDC92, BLVRB, DOK7, AKR1C3, KRT8,
SERPINB7, SMIM10L1, SLC7A11, TICAM1, PLS1, SLC35G2, STXBP1, DES, COPB1, GFPT1, IER3, TM9SF3, ATP1B1, STXBP2, RGS2, RNF114, PSMB4, PRDX1, SKIC2, MYH9, TMBIM1, CMTR1, ZCCHC24, TMEM43, CARS1,
CCND3, STIM1, INPP4B, ORMDL2, PSMD14, LARP6, PYGB, NECAP2, NQO1, ARFIP2, KIF3C, MAP1LC3C, ITPKC, P2RX5, MSRA, CASZ1, KEAP1, PLEKHM2, TCEA2, HSPA12A, PCYT1A, LEP, LAMC2, RRAGA, JMJD1C,
MS4A1, TRADD, ELAC2, CMPK1, PALM2AKAP2, CCL5, ITPRID2, CBR1, RELB, GPX2, SLC39A14, MAN2B1, SAA2, EPS15, TTC4, CLIP1, ZNHIT6, CLDN5, TGFBR3, CAVIN2, SVEP1, FURIN, TALDO1, CRYGB, HECTD3,
CSF2, CYP24A1, VEGFC, ABCC3, APH1B, EFR3A, LRCH3, CANT1, ATP1B3, GPER1, MYO5A, PSMD4, HEBP2, ADAM23, RAB11FIP5, PGPEP1, LOXL1, VGLL3, RNLS, FAM114A1, PANX1, PSG2, BABAM2, LGALS8, SOD2,
PTPN6, EBI3, RRAS2, CD79B, NUPR1, INSL4, DNM3, TMEM134, SLC16A2, AVPI1, PRSS8, ITGA5, LAMB3, PSMD3, RALB, FYN, FAM222B, FSD1, TBX21, PSMA5, ADAM17, SLC67A1, PLAU, PHKB, S100P,
DSG2, EMC3, LOC127933115, EHD3, TNFRSF1B, ACTR3, SYT17, AMOTL2

Decreased expression (377):
CDC20, UBE2C, KIF20A, PLK1, PSRC1, TOP2A, DCK, CDK1, TRAP1, AURKB, CCNB2, CCNA2, MYBL2, NUP85, SLC5A6, KIF15, BIRC5, CD320, POLE2, PRPF4, KIF11, HMMR, KIF4A, HADH, STMN1,
KIF14, DSN1, C2CD5, TROAP, PCNA, NEK2, SUV39H1, RFC3, GINS1, AURKA, ASPM, NUSAP1, NCAPD2, YKT6, KRT14, HOXA5, OIP5, ASF1B, CDCA8, EXO1, DEPDC1, NCAPH, DLGAP5, CENPA, CKAP2,
POLE3, POLD1, DNMT1, PARPBP, EZH2, CCNF, GINS2, TACC3, PRCP, VRK1, SLC37A4, BORA, CETN3, DBF4, FBXO5, TK1, CYCS, KIF18B, HMGB2, FANCI, HJURP, TMPO, RACGAP1, MIS18A, CDCA3,
CDC45, CDC25C, PARP2, SKA1, CCNB1, MAD2L1, KIF23, TPX2, C1QBP, NT5DC2, S100A8, PIMREG, FOXM1, SPC25, PSME1, FIRRM, NCAPG2, DSCC1, BRCA1, MKI67, NDC80, EXOSC8, PBK, SDHB, DDB2,
FAM111A, SPAG5, VDAC1, PRC1, LSM5, ERCC6L, MCM6, KIF18A, SNRNP40, CENPE, NEIL3, MRPL11, LSM6, DARS2, LBR, SMC4, HMGN1, PPIC, NLRP4, JMJD6, FXN, PSIP1, ADI1, CDT1, UBAC1,
ATAD2, CDC6, FANCG, ZNF200, NCAPD3, PALB2, GTSE1, PSMG1, MPHOSPH9, DHFR, ADNP2, POLA1, RFC2, MCM10, CRYZ, RFWD3, BUB1B, POLA2, TTK, FDFT1, AKR7A2, HMGB1, SLC25A10, SPDL1, ACYP1,
HSPD1, RFC5, CKS1B, ITGB3BP, CHAF1B, OXCT1, DONSON, INTS14, CHAF1A, SNRPA, GGCT, CENPI, GMNN, FEN1, LSM2, NDC1, HSPA8, NEMP1, KNTC1, RUVBL1, USPL1, USP39, ASPHD1, ARHGAP19, LANCL2,
LIAS, UCHL5, LAS1L, STOML2, TRIP13, GINS3, GEMIN2, CKS2, IMPACT, RPL39L, RCN3, HIRIP3, PSME3IP1, UBR7, ACOD1, PYCR1, SNRPE, CEP55, HSPA1A, MDC1, ZNF175, HELLS, CENPF, CPOX, SUMF2,
ERI2, UXT, DDX50, HMGN2, SESN1, SMU1, RNF138, CDK10, FAAP100, ZNF322, HOXC4, TRMT5, GPS1, KLHDC3, BZW2, RNF38, DUT, E2F8, THOP1, PRPSAP1, USP19, KIF22, GPHN, LCMT2, MED17,
BARD1, NUP42, SERPINH1, DNA2, ZWILCH, CDK4, PAM16, PTTG1, MSMO1, TFPT, PPIH, REEP4, FTO, SMC1A, PXMP4, RMI1, GTPBP8, SNRPD2, MRPS7, PAFAH1B3, ZFAND1, SLC25A5, MCM3, PMS1, LSM7,
TMBIM4, NDUFS7, POLE, MCM5, TEDC2, MANEA, ATP5PO, GFUS, RBMX, ILF2, OSGEPL1, CDK2, ANP32B, AK8, DDX46, ZBTB5, TTF1, HAUS3, ERAP2, SDHAF3, TDP1, MAT2B, EAPP, BRD3, TUBGCP3,
DCAF7, ZW10, RBM39, NCAPG, UBE2S, SRSF2, NFYB, NFIL3, PLSCR1, ZMYM1, SLC25A40, DTL, MRS2, POLR1E, RAD54L, PLK4, SHCBP1, POLM, TEX30, LMNB1, REXO4, RAB33B, MKKS, TP53, FABP5,
TMX2, MCM7, SIGMAR1, ASCC3, NRGN, MLST8, TIMELESS, NUP37, ZMYM3, HOXA4, ZNF783, GRM2, PSMB10, DHRS11, CNOT3, DNAAF2, DTYMK, TP53RK, CENPX, ANAPC15, NSD2, ZDHHC6, HROB, YEATS4, CENPU,
COQ6, LSM3, CCNT1, TRAPPC10, MRPL12, PPM1D, IMPDH2, ZNF551, MORC3, CAAP1, POLR3K, NUP93, PSME2, CENPN, COASY, PSMB9, FBXW2, ENTR1, MXD3, TRPV2, CLN6, ZNF189, FRAT2, FANCC, TTI1,
DCAF15, NUP155, FN3KRP, BACE1, TCOF1, MIS18BP1, PPID, HSD17B11, LRIG1, NDUFB6, NXT1, CEP76, CASP8AP2, ARB2A, MED21, CDKN3, PRKDC, ZNF227, NUDT1, CAPN3, TUBGCP4, ZNF124, RRM1, PCLAF, SH3D19,
RGS4, ELP4

Gene list: CRCGN017_MCF10A.WT.HP_24H:F01
beta-carotene 50.99 um perturbation at 24 h in MCF10A.WT.HP (Carcinogenome)
